Silenced gene: C21orf91
Species: Homo sapiens
Database: CM4AI KOLF21J CRISPRi Gene Perturbation Atlas, Harmonizome

Up-regulated genes (239):
ABCA10 ACAT1 ADCY2 ADGRA1 ADGRG7 AGR3 AIFM3 AJAP1 ALDH1A1 ALDOB ALOX15 AQP3 ARMCX5-GPRASP2 BCL7B BDKRB2 BEST4 BET1L BID BLNK BTF3L4 C15orf62 C22orf31 C2orf80 C5orf52 C6orf58
CACNG3 CAPN9 CAPS CC2D2B CCDC38 CCDC9B CCNB1 CD151 CD69 CDHR5 CELA2A CEP295 CFAP74 CIMIP6 CLDN22 CLEC14A CLEC1A CLEC20A COL6A1 CP CRY2 CSF1R CTRB1 CXCL16 CYP27A1
CYP2D6 CYP2E1 CYP3A4 DBH DEFB108B DGKI DMWD DND1 DPP10 EFCAB3 ELOVL1 EMP1 ERLN FAIM2 FAM90A12 FMNL1 FMOD FOXC1 FOXC2 FZD1 GAL3ST2 GALNT5 GALR2 GAMT GARIN1A
GATA5 GATA6 GLCCI1 GLYATL3 GNAT1 GOLGA8N GPR22 GRAP2 GREP1 GRIA2 GRXCR2 GSR GSTA1 GTPBP2 H4C13 HBA1 HCST HDAC1 HMX3 HNF1B HTD2 HTR6 IBA57 IL1B ILF2
ITGBL1 ITK KCND3 KIAA1755 KIF19 KLK5 LANCL3 LCN1 LCN12 LDLRAD1 LGR6 LHX2 LINC02798 LKAAEAR1 LMOD2 LOC102723564 LOC124904411 LRIT3 LRRC3 LRRIQ4 LST1 LTB4R2 LY6H LY6L MAG
MAGEC3 MB MCIDAS MEIOSIN MGAT4D MIF4GD MMP20 MR1 MRPS35 MRTO4 MUC16 MUC19 MUC20 MUC6 NAPB NCKAP5 NPAP1 NPIPA9 NT5C1A NUP93 OPN5 OR51B5 OR6B1 OR6C4 ORC4
OTOP1 PARP10 PBDC1 PCDH20 PCDHB1 PCDHGA2 PDE4B PDYN PF4V1 PIRT PLAAT2 PLCB3 PLEK PLEK2 PLET1 POF1B POPDC2 POTEJ POU3F3 POU5F2 PPBP PPP1R14D PPP1R3G PPP2R2C PPP2R5A
PRR20G PRRT2 PRSS33 PRSS54 PTCRA PYHIN1 RADX REM2 RGL1 RNF26 ROBO1 ROBO4 RSPH4A RTN4RL2 SCNN1B SFTPB SHISA7 SIK3 SLC10A6 SLC38A3 SLC5A7 SLC6A3 SPAG17 SPEGNB SPMIP11
SSTR1 STK16 STX3 SVOP TDRD1 TEKT5 TERB1 TGM4 THNSL1 THSD1 TMEM229A TMEM229B TMEM82 TMEM95 TNIP3 TPPP TPTE TREX2 TRIM31 TRPM1 TSNAXIP1 TSSK4 TTC36 TTYH1 TUBB1
USH1G USP6 VWA3A WFDC10A WFDC11 ZMAT3 ZNF205 ZNF609 ZNF738 ZNF831 ZNF835 ZP1 ZP3 ZPLD1
